Gene set: WASF2
Organism: Homo sapiens
Source: Harmonizome dataset CM4AI KOLF21J CRISPRi Gene Perturbation Atlas
Set type: gene perturbation
Association: gene-gene perturbation associations by differential expression of gene A following perturbation of gene B
Measurement: gene expression by RNA-seq
WAS protein family, member 2. This gene encodes a member of the Wiskott-Aldrich syndrome protein family. The gene product is a protein that forms a multiprotein complex that links receptor kinases and actin. Binding to actin occurs through a C-terminal verprolin homology domain in all family members. The multiprotein complex serves to tranduce signals that involve changes in cell shape, motility or function. The published map location (PMID:10381382) has been changed based on recent genomic sequence comparisons, which indicate that the expressed gene is located on chromosome 1, and a pseudogene may be located on chromosome X. Two transcript variants encoding different isoforms have been found for this gene. [provided by RefSeq, Jan 2011] (NCBI Entrez Gene Database, 10163)

Increased expression (245):
ZIC4, ESR1, MYOT, BMP3, PTGS2, MYO16, NPFF, TMC2, RPH3A, CRYGB, SPINK13, GMNC, IL5, MOGAT3, GZMM, CRH, CPB2, SH3TC1, ANKK1, SPDYE11, SPON2, EVPL, TCF23, DCST1, C7orf57,
ICAM2, VCX3A, NLRP6, GALNT5, SAMD11, LANCL3, GRM6, CTAG2, CDKN2A, GAD2, SPAG8, ZNF804A, KIAA1755, CDSN, MIXL1, PRSS21, METTL21C, FGFBP2, FAM90A26, CD1C, KLHL34, UGT1A8, MBLAC1, SOX18, RIMBP2,
ARHGDIB, ZNF98, CELF6, BTN1A1, ENTHD1, CD93, PDE6A, TNFRSF13B, SIX3, FGF23, DNAJC5B, CHRND, IZUMO3, TRPC3, APLN, SKOR2, AXDND1, SCN10A, ADGB, ACTA1, FCGR2A, TRPV5, HAS1, CATSPER1, UNC45B,
IL31RA, TAL1, TBX21, LYVE1, SCRG1, MEI1, XKR9, PCDHB12, TNFRSF17, GPR26, TMEM235, BTNL9, PAPOLB, CYP26B1, DEFB131B, RELN, PTPN22, PRR35, H1-8, GARIN6, IL19, LMOD3, APOC2, DXO, CDHR4,
SCML4, KLF4, SLC32A1, WFDC1, SPACDR, CFAP141, IQCN, LY6L, GPR61, REELD1, ZPBP, FAM240C, COXFA4L2, BTG4, LY6G6C, GSDMA, LOC107986837, DRC1, PPP1R27, C4orf54, RHEX, EFCC1, LY6G6D, MYADML2, H4C12,
TYR, C17orf113, REG1A, LIMS3, DNAH8, ARGFX, AHNAK2, SYTL4, UBXN2B, SIM1, APOL6, ALDOB, EIF2S3B, AGBL4, IFNK, TGM7, TCN1, LTF, MMP13, OR7D2, LY6H, PGM5, PF4V1, GRAP, MT1B,
CMPK2, EPX, PCDHGB5, GNA15, SHOX2, DYNLT4, CEBPA, CST1, EFCAB9, C6orf163, FBXO39, CABCOCO1, ZP2, TECRL, VSIR, CBLIF, MAPK15, AGR2, MAGEB17, CMTM5, KLHL6, CCDC163, RASA4B, F8A1, NT5E,
KCNH1, GCN1, LITAF, ELP2, BLVRA, PDE3A, CCDC142, ZCCHC7, RGN, SEC14L5, DOCK1, STEAP1B, EIF5, EIPR1, DUSP13B, GNB1, PRKG1, CNOT2, DST, HAAO, CERS3, CHRNA10, MCM10, FAM107A, TRAM1L1,
RPGRIP1, PEX12, OLFML1, B9D2, TNFAIP3, ZNF655, STS, MTAP, CD151, CCNA1, CYP3A4, ERGIC1, TNFRSF10D, KCNK12, UNC79, CCNE2, D2HGDH, GPATCH8, GNB1L, FANCD2, NSFL1C, USP1, ITGA6, AGGF1, U2SURP,
UTRN, ARMH1, VPS13A, SH3KBP1, SRSF11, PGM1, ATP6V0D1, RHPN2, CLASP1, EIF2S1, MTBP, EIF3A, TEN1, SENP1, RDH11, PCBD1, SLC38A10, MAML1, SGIP1, KHDRBS1

Decreased expression (106):
- MAP10 (microtubule associated protein 10)
- PRB3 (proline rich protein BstNI subfamily 3)
- PIWIL2 (piwi like RNA-mediated gene silencing 2)
- SAV1 (salvador family WW domain containing protein 1)
- ALX1 (ALX homeobox 1)
- WASF2 (WASP family member 2)
- DYNLT5 (dynein light chain Tctex-type family member 5)
- SLITRK3 (SLIT and NTRK like family member 3)
- SLC16A8 (solute carrier family 16 member 8)
- LSM4 (LSM4 homolog, U6 small nuclear RNA and mRNA degradation associated)
- SPATA31H1 (SPATA31 subfamily H member 1)
- TMC3 (transmembrane channel like 3)
- NKD2 (NKD inhibitor of Wnt signaling pathway 2)
- TNFRSF6B (TNF receptor superfamily member 6b)
- APOB (apolipoprotein B)
- LRRC55 (leucine rich repeat containing 55)
- SIRPB2 (signal regulatory protein beta 2)
- KIF1C-AS1 (KIF1C antisense RNA 1)
- LOC124906010 (uncharacterized LOC124906010)
- NSG2 (neuronal vesicle trafficking associated 2)
- APOBEC3G (apolipoprotein B mRNA editing enzyme catalytic subunit 3G)
- C1QTNF2 (C1q and TNF related 2)
- MAG (myelin associated glycoprotein)
- PVRIG (PVR related immunoglobulin domain containing)
- SLC5A9 (solute carrier family 5 member 9)
- PROKR1 (prokineticin receptor 1)
- SLA2 (Src like adaptor 2)
- ZNF750 (zinc finger protein 750)
- SH2D4B (SH2 domain containing 4B)
- KLHL10 (kelch like family member 10)
- C1orf105 (chromosome 1 open reading frame 105)
- TEX19 (testis expressed 19)
- EGR2 (early growth response 2)
- BNIP1 (BCL2 interacting protein 1)
- LGALS3 (galectin 3)
- PBLD (phenazine biosynthesis like protein domain containing)
- C1orf50 (chromosome 1 open reading frame 50)
- INCENP (inner centromere protein)
- ACTN4 (actinin alpha 4)
- ATP5F1C (ATP synthase F1 subunit gamma)
- DNAH6 (dynein axonemal heavy chain 6)
- TOMM20 (translocase of outer mitochondrial membrane 20)
- CDK2AP1 (cyclin dependent kinase 2 associated protein 1)
- DACT2 (dishevelled binding antagonist of beta catenin 2)
- CCNF (cyclin F)
- MSH5 (mutS homolog 5)
- SHQ1 (SHQ1, H/ACA ribonucleoprotein assembly factor)
- TRMU (tRNA mitochondrial 2-thiouridylase)
- TMEM50B (transmembrane protein 50B)
- DNPH1 (2'-deoxynucleoside 5'-phosphate N-hydrolase 1)
- GALNT4 (polypeptide N-acetylgalactosaminyltransferase 4)
- C3 (complement C3)
- VAPA (VAMP associated protein A)
- ZNF675 (zinc finger protein 675)
- SCAF11 (SR-related CTD associated factor 11)
- SUSD5 (sushi domain containing 5)
- ZMYM2 (zinc finger MYM-type containing 2)
- KCNT2 (potassium sodium-activated channel subfamily T member 2)
- DOCK10 (dedicator of cytokinesis 10)
- PLPP1 (phospholipid phosphatase 1)
- ADCY7 (adenylate cyclase 7)
- PIERCE2 (piercer of microtubule wall 2)
- SCML1 (Scm polycomb group protein like 1)
- ACBD5 (acyl-CoA binding domain containing 5)
- SMIM26 (small integral membrane protein 26)
- ADM (adrenomedullin)
- TUBB6 (tubulin beta 6 class V)
- CRLS1 (cardiolipin synthase 1)
- GARIN1B (golgi associated RAB2 interactor 1B)
- ACMSD (aminocarboxymuconate semialdehyde decarboxylase)
- CLEC2L (C-type lectin domain family 2 member L)
- KCTD5 (potassium channel tetramerization domain containing 5)
- SYNDIG1L (synapse differentiation inducing 1 like)
- ZNF571 (zinc finger protein 571)
- GRK4 (G protein-coupled receptor kinase 4)
- MIB1 (MIB E3 ubiquitin protein ligase 1)
- RPS19BP1 (ribosomal protein S19 binding protein 1)
- ADIPOR1 (adiponectin receptor 1)
- TIPRL (TOR signaling pathway regulator)
- TEX10 (testis expressed 10)
- CDK14 (cyclin dependent kinase 14)
- C1orf74 (chromosome 1 open reading frame 74)
- AS3MT (arsenite methyltransferase)
- NSMCE3 (NSE3 component of SMC5/6 complex)
- SRSF9 (serine and arginine rich splicing factor 9)
- C2CD4D (C2 calcium dependent domain containing 4D)
- SIT1 (signaling threshold regulating transmembrane adaptor 1)
- GLRA3 (glycine receptor alpha 3)
- CR2 (complement C3d receptor 2)
- FAM234B (family with sequence similarity 234 member B)
- B3GALT4 (beta-1,3-galactosyltransferase 4)
- UNC5A (unc-5 netrin receptor A)
- SPARCL1 (SPARC like 1)
- NFKBID (NFKB inhibitor delta)
- MTDH (metadherin)
- WBP11 (WW domain binding protein 11)
- ANKS6 (ankyrin repeat and sterile alpha motif domain containing 6)
- CENPV (centromere protein V)
- GNL1 (G protein nucleolar 1)
- PLCG2 (phospholipase C gamma 2)
- CLPTM1L (CLPTM1 like)
- EPS15L1 (epidermal growth factor receptor pathway substrate 15 like 1)
- XTBD1 (XRN2 binding domain containing 1)
- ZNF200 (zinc finger protein 200)
- CDNF (cerebral dopamine neurotrophic factor)
- MTSS2 (MTSS I-BAR domain containing 2)
